# LY2090314_NCI-H23

Organism: Homo sapiens
Source: Harmonizome dataset Tahoe Therapeutics Tahoe 100M Perturbation Atlas
Set type: drug perturbation
Association: gene-drug perturbation associations by differential expression of gene following drug perturbation
Measurement: gene expression by RNA-seq

LY2090314 perturbation in NCI-H23 cell line (Tahoe Therapeutics)

Increased expression (100):
- TXNRD1 (thioredoxin reductase 1)
- HSP90AB1 (heat shock protein 90 alpha family class B member 1)
- KPNA4 (karyopherin subunit alpha 4)
- PABPC1 (poly(A) binding protein cytoplasmic 1)
- HERC4 (HECT and RLD domain containing E3 ubiquitin protein ligase 4)
- TPM3 (tropomyosin 3)
- NFAT5 (nuclear factor of activated T cells 5)
- TRIO (trio Rho guanine nucleotide exchange factor)
- NIPBL (NIPBL cohesin loading factor)
- TFPI2 (tissue factor pathway inhibitor 2)
- EEF2 (eukaryotic translation elongation factor 2)
- ERRFI1 (ERBB receptor feedback inhibitor 1)
- WNK1 (WNK lysine deficient protein kinase 1)
- NPM1 (nucleophosmin 1)
- LRPPRC (leucine rich pentatricopeptide repeat containing)
- EEF1A1 (eukaryotic translation elongation factor 1 alpha 1)
- PRKDC (protein kinase, DNA-activated, catalytic subunit)
- HIVEP2 (HIVEP zinc finger 2)
- KTN1 (kinectin 1)
- CLTC (clathrin heavy chain)
- SFPQ (splicing factor proline and glutamine rich)
- JMJD1C (jumonji domain containing 1C)
- SPAG9 (sperm associated antigen 9)
- ANO6 (anoctamin 6)
- XPO1 (exportin 1)
- ELL2 (elongation factor for RNA polymerase II 2)
- ZCCHC7 (zinc finger CCHC-type containing 7)
- PCBP2 (poly(rC) binding protein 2)
- ATP11A (ATPase phospholipid transporting 11A)
- MARCHF4 (membrane associated ring-CH-type finger 4)
- SYNE2 (spectrin repeat containing nuclear envelope protein 2)
- COPA (coat protein complex I subunit alpha)
- VMP1 (vacuole membrane protein 1)
- MDGA2 (MAM domain containing glycosylphosphatidylinositol anchor 2)
- TIPARP (TCDD inducible poly(ADP-ribose) polymerase)
- FXR1 (FMR1 autosomal homolog 1)
- TRIP12 (thyroid hormone receptor interactor 12)
- IPO7 (importin 7)
- GOLGB1 (golgin B1)
- HNRNPA2B1 (heterogeneous nuclear ribonucleoprotein A2/B1)
- NCKAP1 (NCK associated protein 1)
- HSPA8 (heat shock protein family A (Hsp70) member 8)
- TLN1 (talin 1)
- CHD1 (chromodomain helicase DNA binding protein 1)
- KDM2A (lysine demethylase 2A)
- DNAJC5 (DnaJ heat shock protein family (Hsp40) member C5)
- PAPOLA (poly(A) polymerase alpha)
- RNF145 (ring finger protein 145)
- DST (dystonin)
- BIRC2 (baculoviral IAP repeat containing 2)
- CSNK1A1 (casein kinase 1 alpha 1)
- PREPL (prolyl endopeptidase like)
- EIF4G2 (eukaryotic translation initiation factor 4 gamma 2)
- RB1CC1 (RB1 inducible coiled-coil 1)
- GOLGA4 (golgin A4)
- GNAI3 (G protein subunit alpha i3)
- PHIP (PHIP subunit of CUL4-Ring ligase complex)
- YBX3 (Y-box binding protein 3)
- ATP13A3 (ATPase 13A3)
- NCAPG2 (non-SMC condensin II complex subunit G2)
- HOMER1 (homer scaffold protein 1)
- EXOC6B (exocyst complex component 6B)
- PPP6R3 (protein phosphatase 6 regulatory subunit 3)
- SLC4A7 (solute carrier family 4 member 7)
- SMCHD1 (structural maintenance of chromosomes flexible hinge domain containing 1)
- KMT2E (lysine methyltransferase 2E (inactive))
- ITGB1 (integrin subunit beta 1)
- GRAMD1B (GRAM domain containing 1B)
- AKAP9 (A-kinase anchoring protein 9)
- ZFAND3 (zinc finger AN1-type containing 3)
- CRIM1 (cysteine rich transmembrane BMP regulator 1)
- CAMKMT (calmodulin-lysine N-methyltransferase)
- KIF5B (kinesin family member 5B)
- ZSWIM6 (zinc finger SWIM-type containing 6)
- PUM2 (pumilio RNA binding family member 2)
- SMAD3 (SMAD family member 3)
- CSDE1 (cold shock domain containing E1)
- RTN4 (reticulon 4)
- ANXA5 (annexin A5)
- CCT3 (chaperonin containing TCP1 subunit 3)
- HUWE1 (HECT, UBA and WWE domain containing E3 ubiquitin protein ligase 1)
- HNRNPA1 (heterogeneous nuclear ribonucleoprotein A1)
- GPHN (gephyrin)
- CCNL1 (cyclin L1)
- MYH9 (myosin heavy chain 9)
- NUP153 (nucleoporin 153)
- PPM1L (protein phosphatase, Mg2+/Mn2+ dependent 1L)
- STAG2 (STAG2 cohesin complex component)
- CRY1 (cryptochrome circadian regulator 1)
- UBA6 (ubiquitin like modifier activating enzyme 6)
- EIF4B (eukaryotic translation initiation factor 4B)
- RASAL2 (RAS protein activator like 2)
- DYNC1H1 (dynein cytoplasmic 1 heavy chain 1)
- NUP58 (nucleoporin 58)
- WDR43 (WD repeat domain 43)
- HELZ (helicase with zinc finger)
- MYPN (myopalladin)
- CALM2 (calmodulin 2)
- KLF7 (KLF transcription factor 7)
- SPTAN1 (spectrin alpha, non-erythrocytic 1)

Decreased expression (100):
- GAPDH (glyceraldehyde-3-phosphate dehydrogenase)
- TMSB10 (thymosin beta 10)
- PTMA (prothymosin alpha)
- RPL35A (ribosomal protein L35a)
- AKAP12 (A-kinase anchoring protein 12)
- HLA-B (major histocompatibility complex, class I, B)
- TPT1 (tumor protein, translationally-controlled 1)
- VIM (vimentin)
- RPS21 (ribosomal protein S21)
- RPL37A (ribosomal protein L37a)
- MCL1 (MCL1 apoptosis regulator, BCL2 family member)
- RPS8 (ribosomal protein S8)
- MT2A (metallothionein 2A)
- RPLP1 (ribosomal protein lateral stalk subunit P1)
- ITPR2 (inositol 1,4,5-trisphosphate receptor type 2)
- RPL31 (ribosomal protein L31)
- RPL37 (ribosomal protein L37)
- IFI6 (interferon alpha inducible protein 6)
- RPS3 (ribosomal protein S3)
- RPS29 (ribosomal protein S29)
- RPS19 (ribosomal protein S19)
- RPS27 (ribosomal protein S27)
- MTHFD1L (methylenetetrahydrofolate dehydrogenase (NADP+ dependent) 1 like)
- YWHAB (tyrosine 3-monooxygenase/tryptophan 5-monooxygenase activation protein beta)
- ACTG1 (actin gamma 1)
- RPL19 (ribosomal protein L19)
- FTL (ferritin light chain)
- RPL34 (ribosomal protein L34)
- SCD (stearoyl-CoA desaturase)
- RPS24 (ribosomal protein S24)
- RPL26 (ribosomal protein L26)
- RPS27A (ribosomal protein S27a)
- HSPA5 (heat shock protein family A (Hsp70) member 5)
- RPS15 (ribosomal protein S15)
- RPL23 (ribosomal protein L23)
- RPL38 (ribosomal protein L38)
- RPLP2 (ribosomal protein lateral stalk subunit P2)
- NCOA7 (nuclear receptor coactivator 7)
- EGR1 (early growth response 1)
- TANC2 (tetratricopeptide repeat, ankyrin repeat and coiled-coil containing 2)
- CAVIN1 (caveolae associated protein 1)
- RPL36 (ribosomal protein L36)
- IER3 (immediate early response 3)
- RPL11 (ribosomal protein L11)
- MYL12A (myosin light chain 12A)
- RPS10 (ribosomal protein S10)
- RPS6 (ribosomal protein S6)
- RPL36A (ribosomal protein L36a)
- RPS13 (ribosomal protein S13)
- TPM4 (tropomyosin 4)
- RPS12 (ribosomal protein S12)
- THSD4 (thrombospondin type 1 domain containing 4)
- RPS25 (ribosomal protein S25)
- SLC25A37 (solute carrier family 25 member 37)
- RYR3 (ryanodine receptor 3)
- S100A10 (S100 calcium binding protein A10)
- RPL9 (ribosomal protein L9)
- RPS14 (ribosomal protein S14)
- PITPNC1 (phosphatidylinositol transfer protein cytoplasmic 1)
- MYL12B (myosin light chain 12B)
- S100A6 (S100 calcium binding protein A6)
- WSB1 (WD repeat and SOCS box containing 1)
- AFF3 (ALF transcription elongation factor 3)
- GNAS (GNAS complex locus)
- HMGA2 (high mobility group AT-hook 2)
- ZMYND8 (zinc finger MYND-type containing 8)
- MARCKS (myristoylated alanine rich protein kinase C substrate)
- TPI1 (triosephosphate isomerase 1)
- SHANK2 (SH3 and multiple ankyrin repeat domains 2)
- RPS23 (ribosomal protein S23)
- CUX1 (cut like homeobox 1)
- RPL8 (ribosomal protein L8)
- BASP1 (brain abundant membrane attached signal protein 1)
- ZBTB20 (zinc finger and BTB domain containing 20)
- RPL28 (ribosomal protein L28)
- RPL7A (ribosomal protein L7a)
- POTEF (POTE ankyrin domain family member F)
- RPS16 (ribosomal protein S16)
- LOC102724023 (glutamine amidotransferase class 1 domain containing 3B)
- RPS17 (ribosomal protein S17)
- OSMR (oncostatin M receptor)
- TPM2 (tropomyosin 2)
- RPL27 (ribosomal protein L27)
- RPL5 (ribosomal protein L5)
- ITSN1 (intersectin 1)
- S100A11 (S100 calcium binding protein A11)
- PYGL (glycogen phosphorylase L)
- PRH1 (proline rich protein HaeIII subfamily 1)
- CAP1 (cyclase associated actin cytoskeleton regulatory protein 1)
- RPL32 (ribosomal protein L32)
- RPL12 (ribosomal protein L12)
- RPL30 (ribosomal protein L30)
- GNB1 (G protein subunit beta 1)
- PARP14 (poly(ADP-ribose) polymerase family member 14)
- CSGALNACT1 (chondroitin sulfate N-acetylgalactosaminyltransferase 1)
- PFN1 (profilin 1)
- KPNB1 (karyopherin subunit beta 1)
- UBB (ubiquitin B)
- HELZ2 (helicase with zinc finger 2)
- RPL15 (ribosomal protein L15)
